Set: CPC011 HT29 6H-flubendazole-10.0
Species: Homo sapiens
Database: Enrichr library LINCS L1000 Chem Pert
Set type: genes differentially expressed after treatment with a drug or compound
Resource: https://clue.io/

Up-regulated or higher (56):
ACKR4, ACSBG1, ACSF2, AHSA1, AKR1C3, APMAP, APOE, ASXL2, ATG9A, ATRAID, BCLAF1, C1QB, CALM1, CAPN10, CAPZA2, CATSPERG, CAV1, CCHCR1, CCL18, CDC14B, CDC40, CENPS, CHRNA4, CMKLR1, CREB3L1,
CTBP2, DKK3, DNAI2, DNASE1L1, DSG2, FGF5, FRMPD1, GRN, HCN2, HEBP1, HLA-DRA, HLF, HLTF, IMPG1, JPT2, LCK, LEPR, NUDT21, OGFOD1, PIGB, POP4, RADX, RBMX, SH3BP5, TCERG1,
TMEM230, TSC22D3, TSPAN3, UBE2J1, VAV3, XPNPEP2

Down-regulated or lower (30):
IGHM, HCG4B, CYP2E1, PHGDH, GNG5, ZRSR2, HSPH1, PLSCR2, POLR1HASP, ZNRF4, ZNF84, ZPBP, ZNF148, TP53BP1, ABCE1, ZP2, ALDH9A1, ZNF839, ZNHIT1, NOS3, ZYX, ZSCAN12, ZNF93, ATN1, ZSCAN16,
AKAP13, MELK, ELK4, DSP, ZZEF1
